Organism: Homo sapiens
Source: Harmonizome dataset NIBR DRUG-seq U2OS MoA Box Gene Expression Profiles
Set type: drug perturbation
Association: gene-drug perturbation associations by differential expression of gene following drug perturbation
Measurement: gene expression by RNA-seq

Increased expression (421):
TIMP1, MT2A, CTSB, VIM, RPL19, MT1E, EIF1, CD63, ITM2C, FTH1, RPL37, HTN3, UBC, SQSTM1, RACK1, RPL28, RPL13A, NNMT, NPC2, MYCT1, CEBPB, PRR9, GRN, MRPL13, HTN1,
RPL10A, HRNR, RPL12, VGF, RPS11, SFTPA2, EEF1D, HMGA1, FTL, ESM1, RPL38, UPP1, DCDC2C, RPS2, VAT1, S100A6, RPS8, RPS5, KRT17, MMP3, ATF4, RPL3, RPS18, CHI3L1, TOM1,
GPX4, RPL23, RPLP2, RSL24D1, IL18, RPS21, CCL3, RPLP1, RPS4X, RPS19, CSTB, NOP53, EEF1A1, PMEPA1, FAU, RPL27A, GSTO1, RPL8, RPL26, RPL4, RPS27, RENBP, ZNF581, IL24, RPL27,
GRINA, RPL15, UBA52, BEX2, CCL20, RPL18, RPL31, RPL36, YBX3, EIF3L, GLRX, RPL18A, SERPINE1, RPL9, RPL32, RPS20, HEXA, RPS12, TPT1, SPINK1, HLA-B, GDF15, RPL41, RNASEK, PLEC,
BCL2A1, GABARAP, RPS13, MPG, NBEAL1, RPS16, RPS27A, APEX1, EEF2, PDLIM4, PFDN5, LRP10, BAG1, SPNS1, RPL22, GMNN, UNCX, SPOCD1, UXT, SHC1, FLNA, AVPI1, BEST1, ITGA2, RPS24,
SOX8, RPS25, LRRC75A, AKR1A1, RNASEH2A, FOSB, WBP2, ZFP36L1, HLA-E, RPS15, PRDX5, MFSD2B, RPL34, TGM2, OTOP2, KIFC3, GULP1, TRIML2, PHC2, RPS3, OPTN, PXDN, IMPDH2, NDRG1, GOLT1A,
UBALD2, UBXN1, CATSPER1, VEGFB, EIF3K, DUSP2, DDIT3, TXNIP, SAT2, SLC25A5, HDAC5, RPS6, CXCL8, PSMB4, EGFL7, RPL7A, HSP90AB1, CCL4L2, RNF181, TMSB10, GPR137B, RPL30, SERF2, POLR1D, LCE1B,
RPS3A, TMBIM6, HTRA1, EIF3C, TBC1D10C, LCE1C, DMKN, SMIM29, EGR4, TRIB1, GAL3ST1, SLC6A8, SLC20A1, SSR4, PPP1R18, NAB2, SLC25A6, RPL36A-HNRNPH2, RPSA, CDPF1, GABARAPL1, RPS17, CSNK2B, RPS23, CD44,
SERTAD1, ARSG, TRIB3, PPP1R15A, MRPL10, TM4SF1, PCSK4, EIF3H, MAFF, CYGB, HSPA2, CD59, EGFR, OCIAD2, UROD, COL4A2, RPS10, DMBT1, EMP1, AEBP1, AREG, NEURL3, GRAMD1B, ZYX, KRT18,
SWT1, P2RX4, SAA2, TM4SF19, HPCAL1, NUPR1, CREBRF, CTSD, RPS28, ISG20, PEA15, IRF2BP2, TGFB1, DNMBP, SCG5, RPS29, OSCAR, SPRY2, VMP1, TXNL4B, ETHE1, COX7A2L, TNFRSF12A, POLD4, NR1H4,
RPS9, RPL5, CCN2, GCNA, PPIB, BMP2, CST3, ARHGAP22, CLTA, SLC25A3, FRMD4A, GALE, OOEP, SDCBP2, IFI30, IER2, CTSA, ATP6V1F, RELB, CORO2B, RPL35A, ZNF90, ITGA3, REPS2, NPDC1,
GNG11, ABTB1, SMOX, RGL2, RPL37A, DPP7, RPL29, MAD1L1, TUBA3D, LTAP1, C8orf82, RPP25L, GDAP1L1, MCRIP1, YIPF3, ITGB5, LAMA4, TRMT112, IER3, PIM3, SELENOM, MAFK, SLC25A37, SP140, GPNMB,
PQBP1, SYP, SMAGP, CITED2, HS1BP3, MGAT4B, PLEKHO1, FN1, COX4I1, IGFBP7, ALKBH7, UBXN6, RHOF, ANTXR2, SLC9B2, CRTAP, GALNT9, SLC8A2, HLA-A, RPS7, AGTRAP, BAG6, PRKAR1B, SSR2, RPL36AL,
TMEM182, PHLDA3, LGALS3, CIRBP, CLTB, ZFAND2A, PSG4, EIF3D, DUSP12, EPAS1, RORA, LPXN, HES7, ACTA2, DRAXIN, LAMA1, HEBP2, EPHB6, EVA1A, SLC3A2, TMEM147, IER5L, MCTP1, FOS, TRAF1,
QRFPR, TMBIM1, LBX2, MYC, HPS1, KISS1, TSC22D4, RPL14, NDUFB4, ZNF114, YPEL2, IGF2R, VPS28, GPX1, ACD, GREB1, C1S, BHLHE40, CREG1, ID3, ETNK2, ZNF350, SPHK1, ATP5MC2, AMIGO2,
METRNL, EXOC7, HOXB2, PLXNB2, TCN2, LZTFL1, SPATA12, RAB32, DLGAP4, LONP1, IL11, HGS, ABHD14B, PLK3, ABHD14A-ACY1, ZNF773, MAP2K3, SH2D5, TMEM101, SOD2, MRC2, CASP4, MCL1, RPL35, TAFA5,
SNX8, KLHL21, CXXC1, PLEKHM1, PLAUR, SGK1, ADAMTS17, GMFG, UNC13A, EEF1B2, FST, DUSP5, FAM43A, INF2, PLPP5, MRNIP, LY6E, NACA, INSL4, NR4A1, FBXO32

Decreased expression (393):
DHRS2, MYBL2, TUBA1B, JPT1, TK1, CENPM, DTYMK, HSPB1, TPI1, BIRC5, NDUFAF8, RRM2, CLPTM1L, REXO2, COX8A, STMN1, UBE2C, KRT81, LSM7, TMSB4X, TFDP1, PGP, SIVA1, EDN2, TUBB4B,
SDF2L1, CDC20, PRDX1, ENO1, TUBA3C, EIF5AL1, SNRPB, MRPL14, KRT80, ATOX1, MYL6, LMNA, TUBB, GINS2, PDZD2, GSTM4, AP1M2, E2F1, TCF19, MCM3, SERPINH1, NAA38, NF2, HNRNPAB, PDLIM1,
MAGED1, TUBG1, POLR2L, UQCC2, OAZ1, MELK, GPC1, KCNJ3, CDCA3, GUK1, THY1, SLC25A10, POLR2E, NDUFA9, SEPHS1, TMEM109, CDC6, TEDC2, PLCXD1, DDIT4, TYMS, POTEF, POP7, CNN3, AP2S1,
ANAPC11, LRR1, MRPS34, CYB5A, PHGDH, UQCRQ, KRT75, BMP4, PTMA, ATP5MF, HNRNPA2B1, SRMS, SNRNP25, VPS72, PGK1, ATP5PF, DNAJC8, CCNI, HNRNPD, YWHAQ, RBM14-RBM4, UQCR10, MRPL30, KANK2, CRYAB,
XRCC6, TACC3, PFDN1, MAP7D1, MXD3, KIF4A, NPLOC4, FEN1, TPX2, CCNE1, AP2M1, SPARC, MKI67, MYL2, PYCR1, CHAC1, CLU, POLA2, CCT7, SRSF2, RANBP1, MRPL41, PLK2, LSM4, CRABP2,
DNMT1, TNNT2, MTHFD2, CYCS, C1orf198, EIF4EBP1, COMMD4, CALM2, CENPX, PKM, GLS2, DNAJA1, RANGAP1, ALDH1B1, FKBP4, CDCA2, ASF1B, TPM1, NOP56, ROMO1, TMEM160, MARCKSL1, CDKN3, ACKR3, MCM5,
MYCBP, AKR1B1, SHCBP1, C1QTNF2, MINDY4, SDC2, DYNLL2, PSMC3, MYL9, HAUS8, FANCA, NFIB, UBE2L3, NEDD8, PPP1R14B, YWHAH, ASRGL1, CALR, NCAPH, TROAP, CRELD2, CXCL14, TMEM37, CCDC167, ZWINT,
AURKA, NSD2, KRT10, MCM7, LRRC20, POLR2J, POLR3K, TIMM13, NREP, MRPS11, TOP2A, ANP32A, TAGLN, NDUFB2, CPA4, NDUFS6, LOC112694756, TAGLN2, NTHL1, ERH, JADE1, ELAVL1, COTL1, PACSIN3, CAPNS1,
NT5DC2, HAPLN1, NME4, BCAR1, TSEN15, PIMREG, SDC1, USP5, CBX1, MICOS10, TEDC1, LSM3, PARP2, ITGAE, CDK1, HDGF, NUDC, RAD54L, NUDT15, CSE1L, S100A4, DGCR8, TMEM106C, RRP36, POLD2,
MRM2, DEF8, CHTF18, ANAPC15, MCM10, PPP4C, CDCA5, DENR, SLC25A15, TUSC2, HSPA1A, AK1, WDR76, PXMP2, PACSIN2, CDC45, ACOT7, FADS2, TOMM5, SRSF7, TGFBI, PSMD1, NHP2, ICMT, PFN1,
CNPY4, EDARADD, DNAJC9, MMP24, PSMB6, GPSM2, VCP, LAPTM4B, RAB15, C1orf122, POLD1, TBCD, CENPF, PHPT1, SUMO2, SH3D19, ALPP, HRCT1, DCTPP1, SMARCB1, CENPV, CDCA8, STARD7, TFRC, S100A10,
ITPKA, NDUFB10, TIMM8B, CCND1, WFS1, CKAP4, NOL12, SPEG, GINS4, NES, ILF2, YWHAE, NEURL1B, FOXS1, LAMA5, NUCKS1, KIAA1671, PKMYT1, FAM111A, ATP5MC1, NDUFA11, RAB7B, MAGOHB, ARL3, G3BP2,
SZRD1, MCM4, UBL4A, LRIG1, TUBGCP3, PSRC1, CDCA4, MTFR2, MCM6, TOMM40, ANLN, MRPS7, STRA6, RBM8A, CADM4, PSMD2, CDC25A, UQCR11, CISD3, STIP1, RBM10, IMPDH1, CREB3L1, LOXL1, PSMC3IP,
CCDC28B, BOP1, AURKB, SNRPA1, PSPH, PLEKHG3, CNN1, HNRNPC, CALM3, ACTR1A, MRPL12, HES6, CMSS1, GPT2, RFC4, ANP32E, EIF4E2, DYNLT1, TTF2, SV2A, RBP1, TUBA4A, CYB5B, AHSA1, ERI3,
EME1, CCDC137, GTSE1, PSMD3, ZCCHC24, GSDMD, C22orf39, CDK5, GAMT, FSCN1, SCARA3, MTHFD1, PCBP4, NDUFB7, MICALL2, WDR62, MEA1, HMGB2, PRKCA, CKS2, TXNL4A, SHOC1, INPP5J, TNNI3, SEM1,
POLR2F, SNRNP70, SPNS2, ATAD3A, NUP62, PSMG3, MAB21L4, SPC24, DNAJC5, CDK5RAP1, MRPL33, GPS1, C5orf46, RAD23B, CTXN1, PFN2, JDP2, CARD10

Gene set: BB-11-JI42_10uM
Dose=10uM, 8-(1H-indol-4-yl)-6-[(3R)-3-methylmorpholin-4-yl]-2-[(3S)-3-methylmorpholin-4-yl]-9H-purine, FRAP1) Inhibitors;Mammalian Target of Rapamycin (mTOR targeting MTOR (Novartis, 60148924)
Link: https://pubchem.ncbi.nlm.nih.gov/compound/60148924
